Organism: Rattus norvegicus
Source: Enrichr library DrugMatrix
Set type: genes differentially expressed in rat or human cells and tissues after a compound
Resource: https://ntp.niehs.nih.gov/drugmatrix/

Up-regulated or higher (290):
A2m, Abhd2, Acad8, Acox2, Aif1, Akr1a1, Akr1d1, Alb, Amigo3, Apcs, Apoa1, Arf4, Arl2bp, Asgr1, Asns, Atp5mc1, Atp5mc3, Atp6ap2, Atp6v1a, Bsg, C13h1orf115, C18h18orf32, C1qa, C1qb, C1qbp,
C1qc, C1s, C2, C3, C4bpa, C4bpb, C9, Canx, Cavin3, Ccdc167, Ccl6, Cd302, Cd63, Cd74, Cdh17, Cdv3l1, Cfi, Cfl1, Chmp5, Cisd1, Cldn3, Clec4f, Clu, Cnpy3, Col18a1,
Copa, Cope, Copg1, Cops9, Copz1, Cp, Cpb2, Cpn1, Cpne8, Cpt1a, Creld2, Cstb, Ctla2a, Ctsd, Ctss, Cxcl1, Cyp2c22, Cyp7a1, Dcn, Degs1, Derl1, Dnajc3, Dnpep, Dohh, Dpagt1,
Dus1l, Ebp, Eef1b2, Lbp, Eif2s2, Eif4ebp1, Emc10, Emc3, Enc1, Erp29, Etf1, F10, F5, Fabp7, Fam237a, Fcgr3a, Fcna, Fgb, Fkbp11, Fndc3b, Fth1, Gabarap, Gars1, Gc, Gda,
Gdi2, Glod5, Glul, Gmfg, Gmppa, Gne, Gnpnat1, Gtf2b, Guk1, Gys2, Hadhb, Havcr1, Hck, Herpud1, HIAT1, Hmgcs1, Hmox1, Hp, Hprt1, Hsd17b6, HSD3B, Hspa13, Hspa5, Idi1, Irak1,
Isyna1, Itih3, Itih4, Itpa, Jak3, Jpt2, Kdelr1, Kdelr2, Pnp, Klkb1, Lamp1, Lcat, Lcn2, Lgals3, Lman1, LOC498277, Lrg1, Lsr, Ltbp4, Manf, Mbd3, Mogs, Mrfap1, Mrpl17, Mrps12,
Mrps18b, Mrps5, Mrps7, Msmo1, Mvk, Ndufb11, Nek6, Nherf1, Ninj1, Nipsnap3a, Nme2, Nomo1, Npc2, Nqo1, Nrbp2, Oaf, Orm1, Os9, Osgin1, P4hb, Pabir1, Pacc1, Pcbp1, Pck2, Pcolce,
Pdia3, Pdia4, Pdia5, Pgam1, Phb2, Pkig, Pla1a, Plac8, Plekhb1, Plpp5, Polr2i, Prdx4, Prkar2a, Proc, Psat1, Psma6, Rab5if, Rack1, Rad23b, Raly, Rarres2, Rcl1, Ren, Rexo2, RGD1561181,
Rnd2, Rnf10, Rpl10a, Rpl12, Rpl23, Rpl39, Rpl6, Rps10, Rps11, Rps15, Rps17, Rps19, Rps20, Rps6, Rps8, Rpsa, Rraga, RT1-Da, RT1-DMb, S100a9, Sc5d, Scarb1, Sdf2l1, Sec11a, Sec11c,
Sec22b, Sec23b, Selenof, Selenop, Serp1, Serpina10, Serpina11, Serpina3n, Serpina7, Serping1, Sert1, Skap2, Slc16a1, Slc25a10, Slc38a3, Slc38a4, Slc3a2, Slc40a1, Slc4a4, Smim14, Smpd1, Snw1, Snx5, Sod2, Sorbs1,
Spcs3, Srm, Ssna1, Ssr1, Ssr2, Ssr3, Stap2, Stat3, Sult1e1, Sumo3, Swi5, Syvn1, Tagln2, Tardbp, Tgm2, Tm4sf4, Tmed10, Tmed2, Tmed7, Tmed9, Tmem147, Tmem176a, Tmem205, Tmem248, Tmem256,
Tmem50a, Tmem97, Tnfrsf1a, Tprg1l, Tram1, Trir, Txn1, Tyrobp, Uso1, Vtn, Wdr83os, Wsb2, Yars1, Yipf5, Zc3h15-ps3

Down-regulated or lower (310):
Gnmt, Eci3, Hadh, Faap24, Ehhadh, Gchfr, Cyp1a2, Upb1, Pttg1ip, Retsat, Mpc1, Acsl4, Acta2, Plk2, Slc37a4, Ephx1, Dcxr, Znrf1, Csad, Ldhal1, LOC120101643, Tat, Cyp2f4, Dgat2, Nme3,
Dpys, Jun, Fads1, Acadm, Psma5, Bckdhb, Adi1, Acox1, Gck, Ier2, Ldha, Sds, Selenoi, Sult1a1, Mgmt, Gjb1, Hoga1, Pitpnb, Pklr, Hsd17b2, Gbe1, Urod, Aadac, Fads2, Selenbp1,
Rida, Ephx2, Ces1e, Gclm, Macrod1, RGD1565157, Grhpr, Vegfa, Acsl1, Nptxr, Pts, Pah, Ndufb8, Perp, Ppa1, Tent2, Anp32a, Baat, Psma4, Khk, Fetub, Hmga2, Shmt2, Slco2b1, Prph,
Slc22a1, Rcbtb2, Me1, Comt, Papss2, Egfr, Tpt1, Dpp4, Trap1, Fbp1, Fabp1, Mtarc2, Isca2, Crem, Ddc, As3mt, Adh4, Cdo1, Mcee, Cdip1, Cela1, Clpx, Mif, RGD1564906, Lypla1,
Mgat4b, Akr1c14, Creg1, Cyp2e1, Ugdh, Rnase4, Xylb, Anpep, Pfkfb1, Ethe1, Prodh2, Prdx1, Klf6, Cth, Dhtkd1, Crot, Tpsb2, Bach1, Nit2, Abcb11, Aox1, Hao2, Msl2, Dio1, Popdc2,
Gstt3, Rps3a, Use1, Ptgr1, Atf3, Dmgdh, Slco1a1, Acads, Ugp2, Acat1, Aspg, Ergic1, Kcna2, Nsdhl, LOC685548, Slc39a4, Pon1, Fos, Etfb, Ahcy, Ibsp, Slc25a30, Wbp1l, Acaa2, Amfr,
Acy1, Acadl, Psme1, Apoa5, Pbld1, Pgap6, Insig2, Apoe, Apoa2, Smad5, Mgst1, Plg, Fmo1, Tubb4b, Rnls, Pxmp2, Ftcd, Psmb4, Apoc1, Stac3, Akr7a3, Abcc2, Sdhb, Maob, Igfbp3,
Cyp3a23-3a1, Ctsc, Hrg, Cpne3, Pigr, Nfib, Hal, Uox, Gldc, Gls2, Abat, Slc10a1, Atp5f1c, Cox7b, Enpp3, Ndufv2, Zfp36, Hand1, Rrp7a, Cyp17a1, Spp2, Cycs, Aldh3a2, Pdk2, Cyp2c6,
Tsku, Nr1h4, Sccpdh, Slc25a25, Cideb, Stmp1, Tmem14c, Adhfe1, Tst, Mbl1, Serpina3c, Gstm1, Gsta3, Pdcd2, Id2, Gclc, Atp5f1a, Lipc, Rnh1, Hsd17b10, Cmbl, Map2k5, Rpl35a, Psmd2, Hspe1, Nfe2l2,
Cyp2a2, Nipsnap1, Ndufb5, RGD1565889, Ppp1r3c, Avpr1a, Tbca, Otc, Psmb3, Btg2, Zfp36l1, Nr0b2, Enpep, Shfl, Lhpp, Enpp2, Ugt2b15, Srd5a1, Secisbp2l, Prlr, Plaat3, Prodh1, Adh1c, Fmo3, Sod1,
Cyp2c11, Atp5pb, Kynu, Serpina3m, Haao, Cept1, Fah, Bag3, Cyp3a18, Pmvk, Nrep, Slc2a2, Ces1c, Gamt, Abcc6, Cyb5a, Snrnp25, Uqcrh, Ca3, Pgk1, Dpyd, Ndufb10, Sult2a1, Cbs, Nt5e,
Pemt, Calm2, Atp5po, Pgrmc1, Nit1, Alad, G6pc1, Wfdc2, Asgr2, Luc7l2, Cyp4f6, Tsc22d1, Arhgef19, Cox5a, Gckr, Bkgd, Gsta2, Fahd2a, Acly, Adtrp, Pebp1, Mat1a, Fasn, Plbd2, Hacl1,
Klf9, Azgp1, Ca5a, LOC100125365, G0s2, Aldh6a1, Btf3, Ppif, Ang

Gene set: Indomethacin-5 mg/kg in Corn Oil-Rat-Liver-3d
